# BRD-A41250203_-666_MCF7_6.0_h_10.0_um

Organism: Homo sapiens
Source: Harmonizome dataset LINCS L1000 CMAP Signatures of Differentially Expressed Genes for Small Molecules
Set type: small molecule perturbation
Association: gene-small molecule associations by differential expression of gene following small molecule perturbation
Measurement: gene expression by L1000 assay

Increased expression (67):
DNAJB1, NID2, HIC2, H2BC5, AKR1C2, HERPUD1, HSPA1A, TBC1D4, DNAJB6, 1060P11.3, H2BC8, DUSP5, TSC22D3, APPBP2, TXNIP, TIPARP, DNAJB9, MALL, NELL2, SERTAD2, CDC42EP3, CDKN1A, GADD45A, NAMPT, SERPINI1,
SHROOM2, HSPH1, CEMIP, HBB, ABCC5, H2AC6, FGFR3, SH3GLB1, SRGN, P3H2, H2BC12, IER5, DCN, PSAT1, ASNS, APOC1, COBL, AGT, IFRD1, ATF3, FOSL1, ADA2, SLPI, CD55, NAV3,
PPP1R15A, SAT1, H2BC12L, PMAIP1, LOC100505650, SLC7A11, WNT5A, NFIL3, ELANE, BASP1, TXNRD1, CLDN10, H1-2, SERPINA1, STAR, DDIT4, HMOX1

Decreased expression (25):
- NRIP1 (nuclear receptor interacting protein 1)
- ACKR3 (atypical chemokine receptor 3)
- SMAD3 (SMAD family member 3)
- ESR1 (estrogen receptor 1)
- PLIN1 (perilipin 1)
- SOX4 (SRY-box transcription factor 4)
- HDGFL3 (HDGF like 3)
- CA12 (carbonic anhydrase 12)
- SPDEF (SAM pointed domain containing ETS transcription factor)
- ATF5 (activating transcription factor 5)
- HES1 (hes family bHLH transcription factor 1)
- MXRA7 (matrix remodeling associated 7)
- MREG (melanoregulin)
- GINS1 (GINS complex subunit 1)
- SLC12A2 (solute carrier family 12 member 2)
- NFIB (nuclear factor I B)
- H1-0 (H1.0 linker histone)
- B3GNT1
- GALNT6 (polypeptide N-acetylgalactosaminyltransferase 6)
- CANT1 (calcium activated nucleotidase 1)
- APEX1 (apurinic/apyrimidinic endodeoxyribonuclease 1)
- BAMBI (BMP and activin membrane bound inhibitor)
- TFAP2B (transcription factor AP-2 beta)
- TOX (thymocyte selection associated high mobility group box)
- GATA3 (GATA binding protein 3)
